# Up-regulated Genes Overlapping Between PRC2 KO At 3 Mon And HD Human Patients PMID27526204

Organism: Homo sapiens
Source: Enrichr library HDSigDB Human 2021
Set type: gene signatures collected for Huntington's disease research
Resource: https://www.hdinhd.org/

Genes (15):
PYGL POU4F1 HOXC8 DSP BNC2 SHOX2 POU4F2 TFAP2C CDC50B PITX2 SIX6 TWIST1 HOXC10 S100A10 HOXD8

Study: PMID:27526204
